Gene list: BRD-A58767537_afatinib_SKBR3_3_h_3.33_um
Species: Homo sapiens
Database: Harmonizome dataset LINCS L1000 CMAP Signatures of Differentially Expressed Genes for Small Molecules
Set type: small molecule perturbation
Association: gene-small molecule associations by differential expression of gene following small molecule perturbation
Measurement: gene expression by L1000 assay

Increased expression (48):
- SRD5A1 (steroid 5 alpha-reductase 1)
- CITED2 (Cbp/p300 interacting transactivator with ED-rich tail 2)
- HSPA1A (heat shock protein family A (Hsp70) member 1A)
- SLC38A1 (solute carrier family 38 member 1)
- GARRE1 (granule associated Rac and RHOG effector 1)
- CD163 (CD163 molecule)
- FZD7 (frizzled class receptor 7)
- HSPA6 (heat shock protein family A (Hsp70) member 6)
- PLCB4 (phospholipase C beta 4)
- NMU (neuromedin U)
- VAV3 (vav guanine nucleotide exchange factor 3)
- CDKN1B (cyclin dependent kinase inhibitor 1B)
- APOD (apolipoprotein D)
- FABP4 (fatty acid binding protein 4)
- TBC1D31 (TBC1 domain family member 31)
- MS4A4A (membrane spanning 4-domains A4A)
- HMGA2 (high mobility group AT-hook 2)
- 1060P11.3
- ADH1B (alcohol dehydrogenase 1B (class I), beta polypeptide)
- SEMA3C (semaphorin 3C)
- TSC22D3 (TSC22 domain family member 3)
- TRIM2 (tripartite motif containing 2)
- CCNG2 (cyclin G2)
- NEBL (nebulette)
- CAV2 (caveolin 2)
- N4BP2L2 (NEDD4 binding protein 2 like 2)
- TFAP2B (transcription factor AP-2 beta)
- CD36 (CD36 molecule (CD36 blood group))
- SYNM (synemin)
- IGF1 (insulin like growth factor 1)
- SCNN1A (sodium channel epithelial 1 subunit alpha)
- MDFIC (MyoD family inhibitor domain containing)
- CAV1 (caveolin 1)
- PAPSS2 (3'-phosphoadenosine 5'-phosphosulfate synthase 2)
- PROM1 (prominin 1)
- SFRP1 (secreted frizzled related protein 1)
- CFD (complement factor D)
- SCYL3 (SCY1 like pseudokinase 3)
- SLPI (secretory leukocyte peptidase inhibitor)
- PBX1 (PBX homeobox 1)
- PSAP (prosaposin)
- EHF (ETS homologous factor)
- DDIT4 (DNA damage inducible transcript 4)
- PLEKHA5 (pleckstrin homology domain containing A5)
- F13A1 (coagulation factor XIII A chain)
- BASP1 (brain abundant membrane attached signal protein 1)
- NEAT1 (nuclear paraspeckle assembly transcript 1)
- H2AC6 (H2A clustered histone 6)

Decreased expression (44):
- SERPINA1 (serpin family A member 1)
- SLC27A2 (solute carrier family 27 member 2)
- CCL20 (C-C motif chemokine ligand 20)
- NOP16 (NOP16 nucleolar protein)
- KLF10 (KLF transcription factor 10)
- AMD1 (adenosylmethionine decarboxylase 1)
- SDC2 (syndecan 2)
- PHLDA2 (pleckstrin homology like domain family A member 2)
- ADO (2-aminoethanethiol dioxygenase)
- BEX1 (brain expressed X-linked 1)
- SGCB (sarcoglycan beta)
- LDOC1 (LDOC1 regulator of NFKB signaling)
- AGT (angiotensinogen)
- TXNDC9 (thioredoxin domain containing 9)
- CYP3A5 (cytochrome P450 family 3 subfamily A member 5)
- CCL2 (C-C motif chemokine ligand 2)
- JMJD6 (jumonji domain containing 6, arginine demethylase and lysine hydroxylase)
- RRS1 (regulator of ribosome synthesis 1)
- PNO1 (partner of NOB1 homolog)
- SFN (stratifin)
- HES1 (hes family bHLH transcription factor 1)
- IFRD2 (interferon related developmental regulator 2)
- TFF1 (trefoil factor 1)
- IER3 (immediate early response 3)
- CCDC86 (coiled-coil domain containing 86)
- SNAP25 (synaptosome associated protein 25)
- SLC4A4 (solute carrier family 4 member 4)
- IL1R2 (interleukin 1 receptor type 2)
- MSMB (microseminoprotein beta)
- CHN1 (chimerin 1)
- BMP2 (bone morphogenetic protein 2)
- FOLR1 (folate receptor alpha)
- RPS4Y1 (ribosomal protein S4 Y-linked 1)
- MAK16 (MAK16 homolog)
- YWHAE (tyrosine 3-monooxygenase/tryptophan 5-monooxygenase activation protein epsilon)
- LPAR6 (lysophosphatidic acid receptor 6)
- CDC25A (cell division cycle 25A)
- NUP98 (nucleoporin 98 and 96 precursor)
- MAT2A (methionine adenosyltransferase 2A)
- INHBA (inhibin subunit beta A)
- KCNJ16 (potassium inwardly rectifying channel subfamily J member 16)
- SMAD3 (SMAD family member 3)
- NPTX2 (neuronal pentraxin 2)
- NKX3-1 (NK3 homeobox 1)
